Organism: Homo sapiens
Source: Harmonizome dataset LINCS L1000 CMAP Signatures of Differentially Expressed Genes for Small Molecules
Set type: small molecule perturbation
Association: gene-small molecule associations by differential expression of gene following small molecule perturbation
Measurement: gene expression by L1000 assay

Increased expression (56):
1060P11.3, ACKR3, ACTA2, AKR1C2, AKR1C3, ANPEP, AQP3, BASP1, CDH6, CFB, COL1A1, COL1A2, COL3A1, COL5A1, CRIP1, CYP1B1, DNAJC12, ELF3, F13A1, FCGBP, FOXJ3, FZD7, GAS1, HES1, HLA-DMA,
HLA-DQA1, HLA-DQB1, HMOX1, IGFBP3, IL1R1, INA, ISG15, KCNK3, KRT20, LGALS3BP, LOX, MARCKS, MEIS1, MFAP5, MSLN, MUC16, NEFH, NRCAM, PENK, POSTN, PRUNE2, PSCA, PXDN, RBMS1, SEL1L3,
SELENOP, SNAP25, THY1, TMEM100, TMT1A, VGLL1

Decreased expression (22):
- AREG (amphiregulin)
- CD44 (CD44 molecule (IN blood group))
- CHI3L1 (chitinase 3 like 1)
- DUSP4 (dual specificity phosphatase 4)
- EIF5A (eukaryotic translation initiation factor 5A)
- EPB41L2 (erythrocyte membrane protein band 4.1 like 2)
- EREG (epiregulin)
- FOSL1 (FOS like 1, AP-1 transcription factor subunit)
- IER3 (immediate early response 3)
- ITGA6 (integrin subunit alpha 6)
- KRT6B (keratin 6B)
- LEF1 (lymphoid enhancer binding factor 1)
- LPXN (leupaxin)
- MAFF (MAF bZIP transcription factor F)
- MMP7 (matrix metallopeptidase 7)
- PHLDA1 (pleckstrin homology like domain family A member 1)
- PROM1 (prominin 1)
- SLCO4A1 (solute carrier organic anion transporter family member 4A1)
- SPRY2 (sprouty RTK signaling antagonist 2)
- SUV39H1 (SUV39H1 histone lysine methyltransferase)
- TM4SF1 (transmembrane 4 L six family member 1)
- TUBB2A (tubulin beta 2A class IIa)

Set: BRD-K57080016_selumetinib_BT20_24_h_0.04_um
